# ACOD1

Organism: Homo sapiens
Source: Harmonizome dataset LINCS L1000 CMAP CRISPR Knockout Consensus Signatures
Set type: gene perturbation
Association: gene-gene associations by differential expression of gene A following perturbation of gene B
Measurement: gene expression by L1000 assay

aconitate decarboxylase 1 (NCBI Entrez Gene Database, 730249)

Increased expression (250):
LSM5, TFPI2, PCP4, AKAP12, GULP1, CXCL8, SFRP1, CXCL1, HSPA1A, CLEC11A, ARMCX1, STEAP1, SCNN1A, MT1E, PPARG, MT1G, NR2F2, MT1F, RNF167, ASS1, ARG2, CYBA, CCL20, CDKN1A, MMP7,
LCN2, MBOAT7, ALDH1A1, CLDN7, CALB1, HSPB1, MT1H, CITED2, MT1X, KCNJ16, MDK, MGP, PLAAT3, WFDC2, PLN, TMEM243, GYPC, CHP1, TGFBR2, CHAC1, TGM2, NT5E, RGS10, QPCT, DHRS2,
GDF15, MAL, YPEL5, CRYAB, GREB1, S100P, MT1HL1, ISG20, EEF1A2, EIF5A, LSM8, DEFB1, CYRIA, FHL1, KRT18, RPS27L, PPP1R16B, GSTP1, BTG2, PPP1R1A, CFD, NUDT4, MRPL33, MX1, CCK,
FRMD4B, EEF1D, NOX4, ATP5F1E, AMDHD2, GNA11, MYO5C, FXYD5, GPR137B, MEG3, MKNK2, VAMP8, MMP1, CHRDL1, NANS, MT2A, SLC6A14, PTGER3, S100A11, GPX7, EMX2, MZT2A, OGN, COX7A1, GPX1,
TMEM135, TSPYL5, ADGRG2, PTPRE, ADAMTS5, GOLM1, SNHG32, HIGD2A, ZNF706, SPOCK1, LXN, UPP1, ANXA3, USP3, PFDN4, NT5C2, NDN, UCP2, EPCAM, ASRGL1, LMO2, CDH2, ALDH1A3, INPP4B, TAC1,
CXCL6, IFT20, PHYH, SPINK1, TFF1, CXCL5, SPON2, FADS3, CRK, HTR2B, MME, PHLDA1, CD200, SEC61G, THSD7A, POLDIP2, MSLN, CSTB, CD55, MYT1L, PDE9A, STIMATE, IFITM3, CNN1, SLC35D2,
H1-0, ASNS, HOXC6, PENK, MUC4, SLC24A3, RBM47, PROM1, LZTS3, RDH11, ARHGAP29, DHRS7, IFIT1, PLAU, REG1A, VAMP5, PSAP, ALDH1A2, SLC25A46, SST, ELF3, PLAAT4, EIF1AY, GCNT3, E2F2,
PSCA, TGFA, IFI27, CUX1, DES, TRIM22, RND1, PPP1R15A, AMOTL2, PROCR, IL6ST, PYCARD, SMS, ERP29, EFEMP1, PDE10A, IGFBP5, CPM, CCND2, SLC39A4, SERPINB9, PLSCR1, SRPX2, SHOC2, BAMBI,
RFC5, SLC12A1, PDZK1IP1, FOSL2, ISG15, C2CD2, HGF, EIF2AK3, ADAP1, GARS1, RARRES1, TNNT1, ERP44, RPS26, CXCL2, MSMB, NUDT9, NCAM1, CAV2, CNOT4, SH3TC1, CXCL3, FGD6, DNAJB4, RFX5,
DUOX2, CDH16, ACSL3, CEBPG, SH3YL1, PHLDA2, KRT7, SMURF2, ING3, FOXO1, MTUS1, CAPN6, ZNF277, UQCRB, UQCRH, NPTX2, DERL2, SPINT1, BCR, TRIM8, IGFBP2, TOP2B, BIK, IL1R2, SPINT2

Decreased expression (249):
MAP7, CHI3L1, FGFR3, DNAJA3, CXCL14, AUTS2, KRT5, DSP, KRT16, SFN, KRT14, SOX9, MMP9, SELENOP, S100A9, SSBP2, KRT6B, KRT6A, NFATC3, CXCL9, S100A2, LYPD3, ZNF395, SPRR1B, S100A8,
CLU, GJA1, AQP3, PTPRZ1, CALML3, S100A7, CPA3, KRT17, CHN1, IDO1, PBX3, LTF, FASN, CADM1, CXCL10, SCGB1D2, MAGEA3, ENPP4, PKP1, PERP, RHOH, HEY1, GOLIM4, KRT1, CLCN3,
IMPA2, TSC22D1, DSC2, PLCB3, PSMD10, LAPTM4B, TFR2, STEAP3, SLC16A1, ALDH5A1, CLC, ANGPT1, ADARB1, EPB41L4B, JCHAIN, PRDX4, SLC5A6, ADM, FAM30A, LCP1, COPS7A, MREG, MARCKSL1, PCK1, C4BPA,
DDX21, CD59, COL4A5, ARHGEF12, GLO1, FST, GLUL, IL2RB, SPINK2, ARG1, CEACAM6, SERBP1, SERPINB5, CELSR1, COL7A1, TNS3, CBX1, PAPSS1, C1QA, SIRT3, CPS1, QDPR, ADO, DPYSL3, GCLC,
SLC39A14, CYP27A1, TSKU, SPRR1A, BPI, SERPINA1, SLCO4A1, ABCA2, CCL19, ENPP1, IKZF1, NBPF10, ITPRID2, HOPX, TNC, TUBB4B, CNTNAP2, RRAGA, SCGB2A2, LTBP1, PTPN7, FGR, NTRK2, EHBP1, PCSK6,
AHSG, ELN, SEH1L, GRIA2, ENAH, PCOLCE, CYP2C8, HMGCS2, RNASE1, AQP1, CXCL13, CXCR4, PRKDC, PSMF1, MCM2, TMEM45A, NPR3, CLEC7A, WEE1, MFHAS1, TIMP3, PLS3, MEIS1, GOT2, TFAP2A,
CYP1A2, CLCA2, ITIH2, LPAR1, LRIG1, DEFA4, CD8A, DYNLL1, SKIC2, DLX2, CST7, GBP1, CD320, ENO1, PLPP3, HDC, TPSAB1, BEX1, ADAT1, IVNS1ABP, MCM5, SELL, DSG1, RXRA, MYL1,
ETS2, INSM1, PDLIM1, PMP22, CD52, TENT4A, PYGL, HSD17B6, CKAP4, NAP1L4, APOA2, ARHGAP22, DDAH1, CCR5, PIP, EIF2AK2, TPD52, CD1A, PLBD1, CD84, ACLY, SELENBP1, KIF1B, LEPROTL1, CPB1,
DICER1, TWIST1, MAT1A, RING1, TP63, GPM6A, PSRC1, SCD5, PER3, RCAN2, SNX5, HBB, EPAS1, PDGFC, FCER1A, KIFAP3, PLEKHB1, APMAP, SERPINE2, DVL1, EPHX2, CHD1L, CYB5A, GGA1, CYP2C9,
CD14, MCOLN1, TRIM37, ORM1, ALDH3A2, LRRC15, CCT5, ERBB3, PECR, MTHFD1, DKC1, CDH11, CD40, SDC2, RNASE6, SERPINA4, SYBU, CNPY3, TMEM14A, SLC27A2, CHI3L2, APLNR, CALML5, SLC23A2

Link: https://ncbi.nlm.nih.gov/gene/730249
